Genes-Environments Admixture Latino Americans GSE152004 1
Homo sapiens, Enrichr library RNAseq Automatic GEO Signatures Human

Study: GSE152004
Set type: genes differentially expressed between conditions of a GEO RNA-seq study

Up-regulated or higher (250):
ABCA4, ABCD4, ABTB1, AC068533.7, AC109486.1, ACO1, ACY1, ADCK5, ADH1C, AGAP1, AGO2, AIFM1, AK3, AKR1A1, AL109923.1, ALG1, ALG14, ALG1L8P, ALPK3, AP1G2, ARFGEF2, ARRB2, ASRGL1, ATF6B, ATP2C1,
ATP8B1, BCL2L2-PABPN1, BCL3, BDH2, BIRC7, BLTP1, BLTP2, BPNT1, BST1, BZW1P2, C6orf89, CATSPERB, CCDC141, CCDC149, CCL16, CD55, CDIPTOSP, CHD3, CHMP4A, CNKSR1, CNKSR3, CNTNAP3P1, COG4, COQ6, CRACR2A,
CSTA, CTB-60B18.10, CTTN, CYB561D2, CYGB, DAP, DCAF6, DCPS, DGAT1, DLG3, DNAH17, DOP1B, DPP7, DPYD, DUS1L, DYNC1H1, EEF1DP3, EHF, EIF2B5, ELF3, EMCN, FAAH2, FAHD2B, FASTK, FATE1,
FBP1, FCMR, FHIP1A, FOLH1, FOLR3, FTH1P2, GCN1, GFUS, GLYCTK, GNL3L, GOLGB1, GPR107, GSS, GTF3C2, HADHB, HDAC8, HERC1, HIPK2, HSD17B4, HSPA4, HTT, HUWE1, IBA57, IGHVII-28-2, IGKV2-24,
IGLV10-54, IGSF11, INTS1, ISCA1P1, JUNB, KCNK1, KIF13B, KISS1R, KLHDC4, KLHDC7A, KRT20, LIMCH1, LKAAEAR1, LLGL2, LLNLF-173C4.1, LLNLF-173C4.2, LONP1, LRG1, LSM12P1, MAGI1, MAP2K6, MAP3K8, MCCC2, MCTP2, MED27,
MEF2B, METTL2A, MFGE8, MGAM, MID2, MLEC, MRPS18AP1, MRPS34, MTHFD1L, MUC12, MYLIP, MYLK2, MYO1D, NADSYN1, NANS, NATD1, NAV2, NBPF3, NDUFA7, NDUFV2, NFE2, NIPAL2, NOXA1, NPHP3-ACAD11, NPLOC4,
NPRL2, OPLAH, OSTCP2, P3H1, PADI2, PADI4, PARD3B, PARP4, PCDHGA10, PGCKA1, PHB1, PHETA1, PHKA2, PI4KA, PIH1D1, PIM3, PLEKHB2, PMM2, POLR2B, POU3F3, PPIP5K1, PRPF18, PSME4, RAB22A, RAB34,
RALGAPA2, RELB, REXO2, RGS7BP, RNF103-CHMP3, RNF145, RNF183, RNLS, RNPEP, RP1-229K20.5, RP11-296A16.1, RP11-432B6.3, RP11-463D19.2, RP11-474G23.1, RP11-486A14.1, RP11-58E21.1, RP11-603B24.2, RP11-637O19.3, RP11-717K11.2, RPL18AP7, RPL23AP53, S100A13, SACK1F, SCT, SEMA4C,
SERTAD3, SESTD1, SF3B1, SFXN4, SGSM3, SHPK, SLC25A45, SLC26A4, SLC35H1, SLC37A4, SLC38A10, SLC7A11, SLC9A8, SMC1B, SNX8, SORL1, SPECC1, STEEP1, STX10, SUCLG1, SVIL, TANC2, TBC1D16, TMEM178B, TMEM63B,
TMEM74B, TNNI1, TPM3P6, TPTE2P1, TRAV13-2, TRAV35, TRIM74, TRNP1, TRPM4, TSFM, UBC, UGGT1, UNC13B, UPF1, UPK1B, UTP20, VARS2, VMO1, VPS13D, VPS45, YIF1A, ZACN, ZIC2, ZNF296, ZNF35

Down-regulated or lower (250):
RANP4, NOVA1, URGCP, RNF2, WNT2B, AKAP7, DACT2, ZNF84, TMEM65, WDR89, FXYD2, TRERF1, COL17A1, GJA3, ATP6V1G3, NREP, CCDC126, MIMS1, FOXP1, THAP8, STON1, WNT10A, AC016582.2, HGF, GPRASP2,
ZNF610, SPRY2, SPAST, FNDC1, PTGER3, LMO3, CALD1, SPOCK3, POLR1D, HIF3A, GCNT1, TTC23, ZFP2, MTMR11, GJC2, HESX1, PLAC8, ZNF329, TGM1, RIN1, KLHL23, PRIMA1, SEMA3D, FN1, GRIA2,
ICAM5, ZNF611, RNF43, AC243587.1, SP4, HLA-DRB5, SULT1E1, DNAJB4, NAP1L2, ZNF583, TGFB2, AC110615.1, METTL8, LIN52, ZNF774, MMRN2, CDH11, RASGRF2, TCAIM, CYYR1, TGFB1I1, ZNF568, DKK3, RNF144A, TRBV1,
POGZ, LRCH2, FKBP9P1, SLC24A1, AJUBA, TUBB8P11, GPAA1P1, ST6GAL2, GEMIN5, GLI2, PKHD1, MOB1B, SLC16A10, APELA, ARNT2, ZMYM1, ZNF280D, VWDE, POLR1G, ZCCHC8, MEX3A, BCL11A, GOPC, TMEM132C, STAC2,
TIGD7, MTHFSD, ZNF415, GRHL2, ITPRIPL1, SRGAP2B, KCNJ5, FPGT, ZNF470, OLFM3, TBX18, RP11-447L10.1, RTN4RL1, TRIM60P18, LDB1, UTP23, NUTM2E, SOCS6, PANK1, AC093616.4, LTBP2, PEG3, REST, KRT17P2, SPRY1,
KCNF1, FSTL3, GAB1, SLC6A15, DLK2, RP11-166B2.1, ZNF354A, KLK1, PEAR1, ITM2A, TPRG1, PKIA, BTF3L4, HAS2, STK32B, INTS12, CLEC4F, TMTC1, ANKH, ARPP21, SNAI2, COL8A2, ZNF667, ANGEL2, TRABD2B,
HMGN2P5, RUMY2, PABPC4L, SLC22A17, CDHR1, SEPTIN4, GPC3, SPON1, SAMD5, C17orf67, PXK, ZNF211, SPARC, ZNF234, LLNLR-285B5.1, TP63, GJA4, FRRS1, KRT5, LIX1L, NRCAM, ACTG2, PRSS58, ELFN1, NPR3,
SLC1A3, ZBTB45P2, PROX1, MYEOV, ENO2, AC003682.17, VSNL1, AC068279.3, KIR2DS2, SSTR1, INSIG2, TRMT10B, RASSF8, TRHDE, NR2F1, CEL, SNHG32, RBMS3, CTAGE6, GPR39, ZNF488, AFAP1L2, CAVIN1, COL6A2, SAMTOR,
SCHIP1, KCNA1, EDNRA, VGLL3, NPIPB7, UBE2QL1, CRLF1, COL4A1, GARRE1, CBX1, BOC, GLIS2, C4A, BCRP3, ZNF28, DDAH2, ZNF320, ANGPT1, HK2P1, LEF1, KCNG1, RIMKLBP2, RGMA, PRLR, CLDN14,
SLC22A15, KIRREL1, BPIFB4, ZNF70, DCN, KIF12, GMPR, RCOR3, KRT76, SNCG, GLUD1P2, RAD52, BMI1, PFKFB4, PLEKHF2, PPAT, ZNF723, PDPN, KRT15, MEP1B, THBS2, MMP3, SCD5, DNASE1L1, ATP6AP1L
